Carbidopa (monohydrate)_KATO III
Homo sapiens, Harmonizome dataset Tahoe Therapeutics Tahoe 100M Perturbation Atlas

Carbidopa (monohydrate) perturbation in KATO III cell line (Tahoe Therapeutics)

Set type: drug perturbation
Association: gene-drug perturbation associations by differential expression of gene following drug perturbation
Measurement: gene expression by RNA-seq

Increased expression (100):
- GMDS (GDP-mannose 4,6-dehydratase)
- PDIA3 (protein disulfide isomerase family A member 3)
- P4HB (prolyl 4-hydroxylase subunit beta)
- GAPDH (glyceraldehyde-3-phosphate dehydrogenase)
- GPRC5A (G protein-coupled receptor class C group 5 member A)
- MAML2 (mastermind like transcriptional coactivator 2)
- CEMIP (cell migration inducing hyaluronidase 1)
- EHBP1 (EH domain binding protein 1)
- TMC5 (transmembrane channel like 5)
- SERPINB1 (serpin family B member 1)
- BCL2L1 (BCL2 like 1)
- ITGA6 (integrin subunit alpha 6)
- VEGFA (vascular endothelial growth factor A)
- SLC7A11 (solute carrier family 7 member 11)
- RNF213 (ring finger protein 213)
- YAP1 (Yes1 associated transcriptional regulator)
- ATXN1 (ataxin 1)
- CD46 (CD46 molecule)
- PKM (pyruvate kinase M1/2)
- AHR (aryl hydrocarbon receptor)
- AKAP9 (A-kinase anchoring protein 9)
- ARHGEF12 (Rho guanine nucleotide exchange factor 12)
- MAGT1 (magnesium transporter 1)
- CLDN7 (claudin 7)
- AGR2 (anterior gradient 2, protein disulphide isomerase family member)
- CCNL1 (cyclin L1)
- PTPRK (protein tyrosine phosphatase receptor type K)
- TNS4 (tensin 4)
- LRBA (LPS responsive beige-like anchor protein)
- NDRG1 (N-myc downstream regulated 1)
- ITGB4 (integrin subunit beta 4)
- MCU (mitochondrial calcium uniporter)
- C1GALT1 (core 1 synthase, glycoprotein-N-acetylgalactosamine 3-beta-galactosyltransferase 1)
- ARHGAP32 (Rho GTPase activating protein 32)
- SHROOM3 (shroom family member 3)
- TBL1XR1 (TBL1X/Y related 1)
- TNRC18 (trinucleotide repeat containing 18)
- ASPH (aspartate beta-hydroxylase)
- ARHGAP29 (Rho GTPase activating protein 29)
- EEPD1 (endonuclease/exonuclease/phosphatase family domain containing 1)
- TNIK (TRAF2 and NCK interacting kinase)
- ACTN4 (actinin alpha 4)
- MAP1LC3B (microtubule associated protein 1 light chain 3 beta)
- ATP1B1 (ATPase Na+/K+ transporting subunit beta 1)
- CEMIP2 (cell migration inducing hyaluronidase 2)
- SAMD12 (sterile alpha motif domain containing 12)
- PPARG (peroxisome proliferator activated receptor gamma)
- PDIA6 (protein disulfide isomerase family A member 6)
- BIRC6 (baculoviral IAP repeat containing 6)
- PTEN (phosphatase and tensin homolog)
- FNDC3B (fibronectin type III domain containing 3B)
- BPTF (bromodomain PHD finger transcription factor)
- PHLDA1 (pleckstrin homology like domain family A member 1)
- DDX60 (DExD/H-box helicase 60)
- NF1 (neurofibromin 1)
- ATP11A (ATPase phospholipid transporting 11A)
- MECOM (MDS1 and EVI1 complex locus)
- TMEM123 (transmembrane protein 123)
- NPSR1 (neuropeptide S receptor 1)
- MUC17 (mucin 17, cell surface associated)
- MACF1 (microtubule actin crosslinking factor 1)
- WWC1 (WW and C2 domain containing 1)
- ADAM9 (ADAM metallopeptidase domain 9)
- KMT2E (lysine methyltransferase 2E (inactive))
- NCOR1 (nuclear receptor corepressor 1)
- TMTC2 (transmembrane O-mannosyltransferase targeting cadherins 2)
- SLC2A1 (solute carrier family 2 member 1)
- MBNL1 (muscleblind like splicing regulator 1)
- MTUS1 (microtubule associated scaffold protein 1)
- ZCCHC7 (zinc finger CCHC-type containing 7)
- RNF43 (ring finger protein 43)
- TRAK1 (trafficking kinesin protein 1)
- TRAM1 (translocation associated membrane protein 1)
- ARID1B (AT-rich interaction domain 1B)
- LRCH1 (leucine rich repeats and calponin homology domain containing 1)
- PTPN12 (protein tyrosine phosphatase non-receptor type 12)
- KDM4C (lysine demethylase 4C)
- NFIB (nuclear factor I B)
- XKR6 (XK related 6)
- UBE2H (ubiquitin conjugating enzyme E2 H)
- ANKRD17 (ankyrin repeat domain 17)
- IL1RAP (interleukin 1 receptor accessory protein)
- FAM135A (family with sequence similarity 135 member A)
- LGALS3BP (galectin 3 binding protein)
- ENC1 (ectodermal-neural cortex 1)
- ZNF292 (zinc finger protein 292)
- GCNT3 (glucosaminyl (N-acetyl) transferase 3, mucin type)
- CD55 (CD55 molecule (Cromer blood group))
- LIMA1 (LIM domain and actin binding 1)
- SMC5 (structural maintenance of chromosomes 5)
- AOPEP (aminopeptidase O (putative))
- ITGA2 (integrin subunit alpha 2)
- ZNF652 (zinc finger protein 652)
- SEPTIN9 (septin 9)
- MBNL2 (muscleblind like splicing regulator 2)
- SYNE2 (spectrin repeat containing nuclear envelope protein 2)
- SLCO1B3 (solute carrier organic anion transporter family member 1B3)
- ATRX (ATRX chromatin remodeler)
- ATM (ATM serine/threonine kinase)
- ZNF148 (zinc finger protein 148)

Decreased expression (100):
- HSPA5 (heat shock protein family A (Hsp70) member 5)
- TPT1 (tumor protein, translationally-controlled 1)
- CEACAM5 (CEA cell adhesion molecule 5)
- TMSB10 (thymosin beta 10)
- CTNNB1 (catenin beta 1)
- PDIA4 (protein disulfide isomerase family A member 4)
- FTH1 (ferritin heavy chain 1)
- ARL6IP1 (ARL6 interacting reticulophagy regulator 1)
- RPL35A (ribosomal protein L35a)
- RPL23 (ribosomal protein L23)
- FTL (ferritin light chain)
- EMP1 (epithelial membrane protein 1)
- RPL12 (ribosomal protein L12)
- HNRNPA2B1 (heterogeneous nuclear ribonucleoprotein A2/B1)
- KDM3A (lysine demethylase 3A)
- RPLP1 (ribosomal protein lateral stalk subunit P1)
- HSP90AA1 (heat shock protein 90 alpha family class A member 1)
- KRT18 (keratin 18)
- PTMA (prothymosin alpha)
- CALM2 (calmodulin 2)
- HSP90AB1 (heat shock protein 90 alpha family class B member 1)
- EIF4A2 (eukaryotic translation initiation factor 4A2)
- HMGB2 (high mobility group box 2)
- FGFR2 (fibroblast growth factor receptor 2)
- RPS3 (ribosomal protein S3)
- RPS27A (ribosomal protein S27a)
- CTNNA1 (catenin alpha 1)
- NPM1 (nucleophosmin 1)
- CALR (calreticulin)
- ANXA1 (annexin A1)
- EPCAM (epithelial cell adhesion molecule)
- AHNAK (AHNAK nucleoprotein)
- HSPD1 (heat shock protein family D (Hsp60) member 1)
- TES (testin LIM domain protein)
- RAD21 (RAD21 cohesin complex component)
- YWHAE (tyrosine 3-monooxygenase/tryptophan 5-monooxygenase activation protein epsilon)
- SQSTM1 (sequestosome 1)
- HSPA8 (heat shock protein family A (Hsp70) member 8)
- RPL34 (ribosomal protein L34)
- RPS19 (ribosomal protein S19)
- RPL18 (ribosomal protein L18)
- RPL26 (ribosomal protein L26)
- RPL11 (ribosomal protein L11)
- CCDC47 (coiled-coil domain containing 47)
- EZR (ezrin)
- HLA-C (major histocompatibility complex, class I, C)
- RPL19 (ribosomal protein L19)
- CALU (calumenin)
- HDLBP (high density lipoprotein binding protein)
- EIF4H (eukaryotic translation initiation factor 4H)
- NFE2L1 (NFE2 like bZIP transcription factor 1)
- SERINC1 (serine incorporator 1)
- YWHAG (tyrosine 3-monooxygenase/tryptophan 5-monooxygenase activation protein gamma)
- EIF1 (eukaryotic translation initiation factor 1)
- SRPRA (SRP receptor subunit alpha)
- RPS25 (ribosomal protein S25)
- ACTG1 (actin gamma 1)
- COTL1 (coactosin like F-actin binding protein 1)
- CANX (calnexin)
- RPL13A (ribosomal protein L13a)
- RPL36A (ribosomal protein L36a)
- RPLP0 (ribosomal protein lateral stalk subunit P0)
- DSPP (dentin sialophosphoprotein)
- HSP90B1 (heat shock protein 90 beta family member 1)
- GFPT1 (glutamine--fructose-6-phosphate transaminase 1)
- GSTP1 (glutathione S-transferase pi 1)
- RPS12 (ribosomal protein S12)
- LPP (LIM domain containing preferred translocation partner in lipoma)
- RPL35 (ribosomal protein L35)
- PTPRN2 (protein tyrosine phosphatase receptor type N2)
- RPL31 (ribosomal protein L31)
- RPLP2 (ribosomal protein lateral stalk subunit P2)
- LAMB3 (laminin subunit beta 3)
- KRT7 (keratin 7)
- MYH9 (myosin heavy chain 9)
- TMED2 (transmembrane p24 trafficking protein 2)
- MYL12B (myosin light chain 12B)
- SPAG9 (sperm associated antigen 9)
- RPS4X (ribosomal protein S4 X-linked)
- RPS24 (ribosomal protein S24)
- SPTBN1 (spectrin beta, non-erythrocytic 1)
- VIM (vimentin)
- RPS27 (ribosomal protein S27)
- CD9 (CD9 molecule)
- ENO1 (enolase 1)
- RPL27 (ribosomal protein L27)
- WSB1 (WD repeat and SOCS box containing 1)
- PTGES3 (prostaglandin E synthase 3)
- YWHAZ (tyrosine 3-monooxygenase/tryptophan 5-monooxygenase activation protein zeta)
- RPL32 (ribosomal protein L32)
- ANKRD10 (ankyrin repeat domain 10)
- STAU1 (staufen double-stranded RNA binding protein 1)
- NUFIP2 (nuclear FMR1 interacting protein 2)
- SUN1 (Sad1 and UNC84 domain containing 1)
- ACSS2 (acyl-CoA synthetase short chain family member 2)
- ATP5F1E (ATP synthase F1 subunit epsilon)
- UBB (ubiquitin B)
- HLA-E (major histocompatibility complex, class I, E)
- RPS16 (ribosomal protein S16)
- G3BP2 (G3BP stress granule assembly factor 2)
